Organism: Homo sapiens
Source: CM4AI KOLF21J CRISPRi Gene Perturbation Atlas, Harmonizome

Up-regulated genes (202):
ZFAND1, PNLDC1, HLA-DRB5, PENK, UQCC1, RIF1, IMPG1, PPM1M, DPPA3, SPAG6, ARMC12, AMER2, ASTL, TBC1D21, CD248, ABHD16B, ADAM20, CNOT9, CRYGC, CALHM3, NT5DC4, BHLHA9, RPS6KA5, LYRM2, MRC1,
OTUD6A, CDH12, KLK6, DNAAF1, SMG9, PALMD, ERICH6, KIF4B, H3C13, GBP6, IL12RB1, TSEN54, NUTM2B, DNAH8, NKX2-5, ETV3L, ALDOB, PEAK3, CCDC178, TRAF3IP3, R3HDML, TKTL1, SCNN1B, STMND1, CCDC70,
FOLR1, LUZP2, EDDM3B, ARMCX5-GPRASP2, ALPG, CA7, DSE, PWP1, FRMPD2, CASP5, TEAD3, SEPTIN14, SPRN, SLC6A4, SPRR2G, ABHD1, PECAM1, NUPR1, POU2AF1, SELPLG, MAP7D1, BEST3, PNLIPRP3, CATSPER3, MSLN,
SF3A1, MYADML2, SQOR, ALLC, SSTR3, P4HA1, IL23R, TRIM2, METTL21C, KCNJ9, ARL14EPL, PCK1, FCRL2, PDE2A, CCR3, ADRA1B, MINDY4B, CNTN6, CAMK2B, TBXAS1, OR9Q1, SLC22A1, LONRF3, SMYD1, NRN1L,
FAM180A, GJA5, PDE6C, OR5A1, ITGB2, ACSM1, BMX, ZNF705D, GRK1, CLEC4C, SIM2, ESPNL, HMGCLL1, KCTD1, REC114, CSE1L, TEX101, MAP3K10, C10orf105, NIPAL4, LMBRD2, MUC5B, CEP57L1, ASPDH, FAM187B,
PDYN, SERPINA5, NUTM2A, TBXT, GBP1, MMP12, PCARE, AVPR1B, SLC25A26, HSPB9, ANGPTL8, MS4A14, WFDC9, TGM2, CGB7, CBLN3, RPEL1, MST1, B3GALT2, DNAI2, C8orf82, BMP4, FOXN4, GFI1, ADORA3,
TNFRSF9, MSR1, SLC9A1, ELOA2, PEPD, TMIGD3, KCNK18, PRDM5, LMOD2, TDO2, MTERF1, SEMA5B, BARHL1, RUNX2, NEMF, CALD1, SIGLEC11, CELA3A, SLC35G5, MRPS18C, FAM9B, DLGAP5, SERPINI2, SEZ6, CD163,
SDR9C7, VMO1, SLC22A9, CSF3R, AWAT2, ERVFRD-1, PSEN2, ARHGAP44, TRMT1, SPIDR, ANKRD11, FYB1, ZNF189, H2BC1, CCDC150, SST, CTXND1, EBLN1, GJD2, RPIA, PGAM4, ATP1A4, GNRHR, CEP162, CYP2E1,
TRIM77, CFAP97D1

Silenced gene: DOLPP1
